# 1,5-isoquinolinediol

Organism: Homo sapiens
Source: DSigDB
Evidence: expression signature from Connectivity Map microarrays

Down in HL60 cells (73):
CCDC86 IRAK3 KCTD12 SNORD14D RBM12 ANP32A SLC16A3 UTP3 NOP16 CNIH4 PAK1IP1 SFPQ DDX39A ABCE1 HGF SLC25A32 TNPO2 NOC3L LSM5 ETF1 MSMO1 ZNF512B CEP43 WDR3 UBE2G1
CTSZ TFB2M TRIP6 CHORDC1 EIF1AX FXR1 NDC1 SNORD14C MED1 APP UBE2J1 UBE2E1 NPM3 HSPA1B DAZAP1 RASGRP2 PALM2AKAP2 TNPO3 RRP15 PLPPR3 SCARB1 SACS HSPA8 HNRNPD HMGCS1
BAZ1B SLC29A2 USP48 EIF4E KANK1 TENT5A FASTKD3 GGCX PTGER4 LUC7L3 HDAC4 MRPS30 SSB FARSA RAD23B HSPA1A NR2F2 HSPH1 DNAJC2 ZNF593 WDR43 LPL PUS7

Up in HL60 cells (2):
KRCC1 LINC00273
